RPL26L1
Homo sapiens, Harmonizome dataset LINCS L1000 CMAP CRISPR Knockout Consensus Signatures

ribosomal protein L26-like 1. This gene encodes a protein that shares high sequence similarity with ribosomal protein L26. It is not currently known whether the encoded protein is a functional ribosomal protein or whether it has evolved a function that is independent of the ribosome. Transcript variants utilizing alternative polyA signals exist. [provided by RefSeq, Jul 2008] (NCBI Entrez Gene Database, 51121)

Link: https://ncbi.nlm.nih.gov/gene/51121
Set type: gene perturbation
Association: gene-gene associations by differential expression of gene A following perturbation of gene B
Measurement: gene expression by L1000 assay

Increased expression (250):
PCNA, NID1, RBPMS, CD14, TLR4, PEG3, TMT1A, FABP4, ACD, KIF20A, KCTD12, CA2, ARHGDIB, MTUS1, HNMT, ALDH1A1, VSIG4, CILP, HSD17B2, DMD, ANO1, MGLL, A2M, CD163, NANOG,
BEX1, IQGAP2, C1QB, TIMP3, IARS2, SNX7, BHLHE41, DAPK1, ZBTB35, MS4A4A, MMP2, CRK, DPYSL3, DNAJA3, KIF1B, KIF14, LRIG1, ITM2A, GNA11, CP, ITIH2, EPAS1, PBX1, KAZN, F3,
PLBD1, HOXB6, RNASE1, NACC2, PHACTR2, FN1, ARNT2, PER3, MAFB, RNF130, MYO5C, PXDN, AHSG, AKR1C3, HOXB2, ASPH, AK4, ELANE, FCGBP, MAN2A1, CALD1, CDK2AP1, HACD3, AHCYL1, ZEB1,
GLUL, MYH11, ARID4A, NHERF1, NFIC, NPM3, PCCB, FGL2, DEPP1, SDHA, SDC2, NR2F1, FBN1, GAS1, HELLS, RPS4Y1, PMP22, FCER1G, ZBTB16, LIMA1, DHFR, SOX9, PCSK6, ATP6V0E2, TULP3,
ICMT, ITGA6, MPZL2, C1QA, FBXO21, CFH, NFIB, AKAP1, GABRE, GABRP, DCPH1, DIXDC1, H2AZ2, YWHAB, APOH, CHI3L1, LTF, F2R, NR2F2, SOX11, MYB, CES1, FAM120A, CD93, SYNE2,
SEC63, CD40, DHDDS, PDGFRA, GASK1B, TMCC1, NASP, HYOU1, CAV1, PTBP1, ACTN1, APOA2, ID2, EIF4G1, TOX3, RARRES2, GIMAP6, SYNM, CHD9, CXCL9, ATP1A1, SOBP, SULT1A1, ST6GAL1, SUB1,
PUF60, CLEC2B, AZGP1, GPC3, DHCR24, PLTP, SETBP1, NNT, ALB, SORL1, FKBP5, STEAP3, INSR, EPS8, DDR2, COL3A1, NUCKS1, BTBD3, DPYD, SDHAP1, ORM1, CD164, RERE, PLIN1, C4BPA,
TMEM204, TENT4A, CHD4, OSMR, KANK2, ANP32E, C3AR1, MCM2, ELP1, DAAM2, CCDC92, SKP2, GAL, COX7A1, TCN1, ANKRD10, MS4A6A, FOXM1, FNBP1, SMC1A, TGFBR2, SLC27A3, CXADR, SHB, CAVIN1,
MS4A3, CNOT7, CCL8, AFP, SLC25A46, MRPS30, HK3, ZW10, ASGR1, PLSCR4, SLC6A8, MECP2, DMXL2, FGFR1, NFATC3, EPB41L4B, ACTN4, SAP30, CA9, ACKR3, TYMS, CCL4, RAD51AP1, PLEKHA1, MLXIP,
TSPAN8, MECOM, LIMCH1, TNS1, KCTD9, CAMP, SNTB1, PAFAH1B1, GRAMD2B, C4BPB, CLEC11A, LAPTM4B, FEN1, BCL6, AQP8, SNX5, GNAQ, PSRC1, DPYSL2, IL17RB, CPE, COL1A2, TLN1, PIAS1, DPP8

Decreased expression (247):
IFI27, IFI6, RCAN1, VEGFA, TFPI2, KRT6A, CXCL14, COCH, FKBP11, SERPINI1, IKZF1, IFIT1, H2AC6, AHNAK2, NEBL, PRAME, GJA1, H2BC12, SNHG32, MAL, DDIT3, DNAJB9, MEF2C, CXCL8, RRAGD,
CNPY3, BANK1, IL7R, H2BC5, CXCL3, CXCL1, S100A7, ASNS, ODC1, KRT19, AQP3, CXCL2, IRF7, NPIPB3, SAT1, HERC5, CDH1, MX1, UGCG, GADD45A, ISG20, CXCL5, HSPA2, PPBP, INHBA,
ISG15, STK26, NVL, TGIF1, IFT20, ATF3, SLC39A8, PARP8, SH3BGR, S100P, PSMB9, DDX10, DKK1, TCL1A, RHCG, YPEL5, KCNJ15, TUBB2B, ALDH1A3, TP53I3, KCNJ16, CST7, UTP14A, KRT16, SLC1A1,
CHAC1, PPP3CA, CD8A, ATP6V1F, MFAP3L, ACP3, GALC, NAV3, EAF2, RELB, KRT6B, CALB1, CDKN1A, SCEL, ATP2B1, AOC1, IFITM1, SPRR2B, MAGEA3, HERC6, MME, SIRT3, USP18, MSMB, IFI35,
QPCT, ADM, PFKM, RPP40, MDK, RASGRP2, UBE2L6, IRAG2, ADAMTS1, DSP, BPHL, ASS1, LIF, IER5, LAT2, GATA6, WIF1, LXN, EPHB2, PDZK1IP1, CYRIA, NMRK1, AKAP9, CLIC3, SLC16A6,
CRNN, EIF2S3, PTGDS, BUD31, BIRC3, ECM1, KLRK1, STK10, CEP15, TKTL1, RGS4, CRCT1, FOSL2, CTH, TUBB2A, IFIT2, NAMPT, SRC, XBP1, TMEM14B, UCHL3, SERPINB6, LRRN3, BLVRB, COL5A2,
BABAM2, TSPAN13, PI3, ZNF586, BAMBI, IFRD1, SORD, CD19, FLRT3, HSPB8, GARS1, P3H2, TPD52L2, STAT1, ENO3, HTATIP2, PPP1R15A, ARPP21, ARAP2, GULP1, TNNT1, TIPARP, DEFB4A, CXCL13, LPXN,
RGS2, HAL, EVI2A, RBKS, MSRB2, ZBTB10, DPEP1, CAPN3, UBFD1, CRABP2, RND3, POLR2J2, OGA, COL2A1, TPD52L1, CLIC1, S100A2, LY86, DUSP14, CD48, STC1, SFN, MLPH, DNAJB2, CCNA2,
GNG11, RIGI, EFNB2, CD79A, VPREB1, FBN2, GPR137B, VLDLR, MLF1, IFIT5, NPRL2, PPP2R5C, SERPINB2, TNC, SSR3, PIN1, H1-2, STYXL1, BPGM, FRS2, CSTA, TM7SF2, CERS6, SCO2, TNNC1,
PF4, CAPG, ENPEP, ATP5F1E, DMTF1, GPRC5A, SARS1, DEGS1, PMS2P3, GOLT1B, MS4A1, IFIH1, PARP12, COA1, SLC3A2, CD55, SEMA3B, TMEM106B, TAC1, OAS2, RAPGEF2, SERPINB4
